Organism: Homo sapiens
Source: Enrichr library LINCS L1000 Chem Pert Consensus Sigs
Set type: genes differentially expressed after treatment with a drug or compound
Resource: https://maayanlab.cloud/sigcom-lincs/#/Download

Up-regulated or higher (245):
CD40, OXA1L, CYBB, CTSS, GALNT7, IRAK1, IL32, IDO1, ORAI3, GSAP, CDKN1A, AK1, CEBPB, ACSL1, TXNRD1, SPATA20, PLEKHM1, NEFH, ALDH5A1, CCP110, HAUS2, FERMT1, TKT, CD52, DNAAF5,
TFF1, PAGE4, VCAN, RAMP1, DUSP6, TIAM1, COTL1, AKR1B1, KLHL41, ALDH1A1, DIPK1A, CBX6, CLGN, PLAC8, TNFRSF1A, FOXF2, PDE4D, AKAP1, E2F2, CST3, CYBA, NR0B1, TRIB3, IRS2, SIDT2,
EIF5A, ADAT1, ZDHHC11, RETREG1, TM9SF3, PIR, ARG2, PDK4, IFI44L, GABRP, AMPD3, CES2, TPM2, SNF8, CPA3, CCDC69, OLFM4, ALDH3A2, LY6E, NFE2L1, IMPA2, MAPKAPK3, SCGB2A1, ECM1, COL7A1,
CCDC86, TMX4, MAGEA12, TLE5, LGALS3BP, SPON2, REV3L, TOB1, MT1X, PTPRZ1, PLTP, MAGEA6, IFI16, SERPINA1, NTRK2, PRUNE2, LTF, TRIP6, STK26, LDLRAP1, PALLD, WDTC1, ELOVL5, DCAF16, DES,
ZNF589, APOD, GCLM, CHN1, MSMB, DDX21, SLC16A1, PROM1, TNFAIP8, AQP9, GLUD1, GABARAPL1, FADS1, CEACAM5, TFF3, GPX1, MYO5C, ACTB, GCLC, TKTL1, MNDA, ATP6V0E2, ABL1, PERP, PROCR,
CANT1, GATA2, TMEM268, IL7R, KEAP1, ADA2, ANXA1, MAGEA3, IFRD2, ZBED1, SLC7A11, ZNF160, MCM3, NPDC1, GOLM1, CHST11, CKAP4, DDIT4, TNIP1, BIN1, PACSIN3, HSPB8, RBPMS, TMC5, PCSK5,
SLC2A3, ITGB4, PBXIP1, SNX10, DENND5A, RGCC, FHL1, TNFRSF10B, TBL1X, SLCO4A1, TWF2, SULT1A1, CNPY3, NES, MAN1C1, CEP57, TXNIP, ZKSCAN1, PLPP2, GTF3C1, P4HTM, GSTT1, SYNM, SALL1, KCNMB1,
FTH1, RHOB, SLC6A8, CSNK1A1, TOB2, ST6GALNAC2, ALOX5, VPS13C, HOXB2, CDKN1B, S100P, CHRDL1, OAS3, ST18, CHST7, ABCB6, HLA-F, GMPR, QPCT, ACOT9, MGAT4B, MYC, ZFAND5, MLLT11, PCK2,
EEF1A2, C5AR1, PDE4A, PLCB4, BCHE, WASHC4, CEACAM6, CYP1A1, VCL, RPS6KA1, TCN1, ACADVL, PTP4A3, TSKU, KLF2, ARRB2, SRC, ZCCHC24, RAP1GAP, PCNA, HMGA1, AMPD2, RRAGD, NKX2-1, YBX3,
FBN2, TIMP4, SPOCK1, HMG20B, TRIM14, CES1, HSD17B11, ADIRF, EMP3, NKX3-1, MYOT, ALDH3A1, MAN2A1, P4HB, GSDME, NKX2-2, HTATIP2, ATP1A2, EIF2S3, UBE2M

Down-regulated or lower (243):
COMP, FGF1, COL3A1, HSPA12A, NVL, CLIC5, DDX10, SUCO, PECR, GJA1, GPC3, RBP1, PEG10, LPXN, C7, FRZB, HMGCR, GATA6, NR2F2, ANXA2, CACYBP, EPCAM, SCEL, KLK6, SYNPO,
SGCE, COL15A1, CDH1, ACAT2, SUSD4, MAB21L2, GNAI3, NEFM, IDI1, HDAC9, MED21, HOXD1, CLTB, MALL, PXMP4, NUSAP1, ABCC5, FDPS, THY1, BICC1, VCAM1, CDKN3, GPRC5A, SLC26A3, MEIS2,
GDPD5, THBS1, SLC12A2, ENC1, PLK2, CDC42, CEMIP, PLXNC1, NPTX1, FMO1, MPZL2, NCALD, LAMP5, ADAMTS1, CD9, WT1, AFP, MRPL18, CAPRIN2, COLEC11, DKK1, HSD11B2, KRT19, CTNNAL1, CCDC6,
MYCN, LMO2, CFI, TM4SF1, EDN1, PRKAR2B, PDZD2, SERPINA5, HAT1, NPY1R, EYA2, DLC1, BCAS2, ATP5F1C, BMI1, CHL1, UBE2E3, INHBB, CALB1, EAF2, LXN, TMEM164, RAP1GDS1, ADGRL4, PLEKHJ1,
ITGAE, PSMA7, HTRA1, ALDH7A1, FHL2, RGS13, S100A8, ADGRL2, PLS3, SOBP, ALDH8A1, PSMD6, TRIB2, PSMD10, TCP1, NPHS2, CILP, TAC1, ZDHHC6, NREP, THSD7A, SSBP2, THBS2, EGR3, RELN,
CADM1, NEDD4L, HPRT1, CXCL14, TIMP3, SQLE, COMMD3, PHLDA1, PAPSS2, THBD, FGG, ASS1, UBL5, ANKRD6, MXRA8, ACAA1, DEFB1, SERPINF1, MAL, NRN1, P2RX5, LTBP2, MGP, CXCL12, MSMO1,
STAR, LYZ, SNAP25, CEACAM1, EGR2, IGFBP5, TFRC, TARP, LSM3, CDH6, SERPINE2, AUTS2, STK38L, NEDD9, PKP2, RGS4, SRGN, RAPGEF5, COL6A3, ANGPT2, LIMCH1, GPA33, GAP43, DHCR24, DNAJB6,
CHI3L1, NRP1, TSPAN13, NRGN, CLDN8, STMN2, LDB2, PPBP, BID, CCL20, PODXL, PTPRO, EMP1, ANK2, DNM1L, MCTS1, MRPL48, ITGB1BP1, EFNB2, DCPH1, SST, PLAT, PDGFD, TGFBR2, S100A9,
COL1A2, PLXNA2, FGFR4, HMGCS1, SPARCL1, SCD5, MARCKS, LGR4, DPEP1, COL2A1, IFI27, GPX7, FLRT3, CCN5, TCF21, GATM, CCN2, EPHB2, CHODL, DLK1, DENND1B, HSPH1, EFEMP1, PTHLH, HSPA6,
APOA1, GOLT1B, ESM1, PTGER3, FABP1, MECOM, CHEK2, DNAJA1, PMEL, NSG1, TOX, MPC1, PCSK6, ISLR, ODC1, ST6GALNAC5, CEACAM7, POSTN

Gene list: O-Aminoazotoluene
